Organism: Mus musculus
Source: Enrichr library RNAseq Automatic GEO Signatures Mouse
Set type: genes differentially expressed between conditions of a GEO RNA-seq study

Up-regulated or higher (250):
1110065P20Rik, 4921536K21Rik, Abcf2, Adam22, Adra2c, Adss1, Aen, Ahcyl2, Akain1, Anapc2, Anp32a, Antxr1, Ap5z1, Armcx6, Atf1, Bach1, Bag2, BC089491, Bcl2, Bend2, Bid, C1qc, C1rl, Cables1, Ccdc110,
Ccdc166, Ccdc25, Ccnd3, Cdk2ap2, Chd8, Cnih3, Col19a1, Col4a3, Cript, Cryaa, Csf1, Ctu1, Ddo, Dgcr2, Dio3, Dnaja2, Dpp4, Dut, Efna5, Epc2, Erdr1x, Erich5, Fam76a, Fam76b, Fam78b,
Fbn1, Fbxo27, Fbxo3, Fbxw19, Fdps, Fgf5, Fkrp, Fmr1, Fn3krp, Fnta, Frat1, Frs2, Fxyd6, Gak, Glis3, Glo1, GM1000, Gm10778, Gm12276, Gm12294, Gm12902, Gm14406, Gm18800, Gm19031, Gm20379,
Gm33882, Gm3527, Gm4149, Gm4779, Gm5277, Gm5466, Gm5742, Gm6030, Gm6808, Gm7337, Gm7599, Gm8141, Gm9443, Gm9521, Gm9696, Gsk3b, Gtf2f2, H2-M5, H4c9, Hdac10, Herc6, Hmbs, Hmgcr, Hmgcs1, Htr2b,
Hyou1, Igf2bp2, IL1F9, Inpp4b, Irf2bp1, Bri3, Kctd18, Kdm6b, Klhl17, Klhl18, Klhl40, Lancl3, Layn, Lcorl, Lipo3, Lpcat1, Maml2, Man2c1, Mars1, Med22, Mettl13, Mfap4, Mfsd2a, Mgat4a, Mid1,
Mill2, Mrpl12, Mrpl32, Mtbp, Mtf1, Mtpn, Myf5, Naa20, Nedd9, Nicol1, Nkx6-1, Nme6, Nras, Nsd3, Nsdhl, Nudt16l1, Obscn, Olfml2b, Orc6, Ormdl3, Palm3, Pcdh19, Pcdhgc5, Pde11a, Pde5a,
Pde6a, Pex26, Pgm2l1, Pgpep1, Plbd1, Plce1, Plscr4, Popdc2, Prdm4, Prdm5, Prrg4, Prss23, Ptchd1, Pgf, Pycr3, R3hcc1l, Rbm12b2, Rdh10, Rdh13, Rhebl1, Rhob, Ripor2, Rmi1, RP24-96N12.4, Rpl23a-ps14,
Rps26, Rpusd1, S100a1, Sap30l, Scamp4, Scrib, Scrn2, Sdcbp, Sft2d3, Sftpd, Sfxn5, Siah2, Siral2, Slc16a2, Slc38a2, Slc44a5, Slc7a3, Smarcd2, Smim18, Smim20, Smim3, Snapc4, Snapc5, Snrnp35, Sorcs3,
Spcs2, Spon1, Spry2, Srsf2, Sstr1, Stk32c, Stox2, Syn3, Tacc3, Taf5l, Tcta, Tead2, Tekt5, Tgfbrap1, Thy1, Tifa, Tmem115, Tmem161b, Tnfrsf4, Tomm22, Trappc1, Trappc2b, Trex1, Trim52, Trim71,
Trmt10b, Trpm3, Tsg101, Tshz3, Tspan31, Ttc39c, Tubb5, Twf1, Txn1, Ube4b, Ucp2, Uspl1, Vstm2a, Xrcc2, Ydjc, Yipf2, Zbtb1, Zfp112, Zfp329, Zfp389, Zfp423, Zfp442, Zfp516, Zfp948, Zmiz1

Down-regulated or lower (250):
Agap3, Rasgrp1, Rbbp4, Ddx25, Ttll8, Mfsd6, Prr36, Mtr, Rpf2, Gm14769, Vegfd, Dusp22, Upf1, Aard, Mrps31, Gata4, Camsap2, H2-Q6, Tmem120b, Galnt7, Gm9903, Fosb, Hsd11b1, Nsun6, 0610009L18Rik,
Senp1, Phyhd1, Ssu72, Pcdhb15, Hspa5, Erich6, Ephb1, Gm4767, Ociad2, Pptc7, Gkap1, Nyx, Pcdha8, Rnf128, Slc1a3, Galnt2, Tafa5, Ezr, Gm5454, Dedd, Gprin1, Gm6266, Spata6l, Alcam, Scrg1,
Klk8, Galnt10, Parp8, Abca1, Ankle2, Anp32e, Cfap144, Dnajb13, Pabpc4, Pgap1, Upf2, Shisa7, Psma6, Gm12653, Neurl1b, Mospd2, Dbp, Tnpo1, Camk1g, Fgf12, Ankrd35, Ramp2, Nosip, Phc1, Bcan,
Gm13889, Setd7, Gnb1l, Trps1, Tgif2, Rap1gap, Arhgap44, Pdia5, Trp53bp2, Vps25, Gm19353, Washc3, Galnt1, Serinc2, Inka1, Apbb2, Pnpla2, Ccnc, Samd5, Batf3, Gm11653, Dusp4, Mphosph9, Ccl17, Ube3b,
Fzd3, Tsnax, Ccnd1, Dok7, Chmp1b2, Oat, Tmem216, Plcd1, Egfl7, Pcdhb4, Trp53inp2, Ctnna1, Pcbd2, Nfu1, Ak3, Tcte2, Acat3, Stt3b, Cope, Ccdc13, Slc22a3, Gm5898, Kyat1, Gm10163, Zfp143,
Pparg, Rcc1l, Fjx1, Dnaaf11, Ptpn14, Lrp2bp, Dcaf1, Grm4, Cactin, Gm4204, Cpne9, Phlda3, Anks6, Stk10, Hrh1, Acsl5, Dusp6, Oma1, Prelid2, Strip2, Tigd2, Gm19065, Degs1, Vps29, Kif13a,
Adcy9, Rbm14, Pisd-ps1, Camk1d, Gm13303, Hap1, Pik3r3, Gm12346, Lpcat3, Coq10b, Cldn22, Sf1, Acss1, Npas4, Pisd, Glb1, Gfm2, Bbof1, Bche, Fos, Minpp1-ps, Penk, Nqo2, Gm17909, Wfs1,
Tmem129, St8sia5, Rab21, Pxn, Pcbd1, Gipc2, Ttc33, Ndufaf6, Gria4, Ajap1, Ubqln2, Stard3nl, Gm15712, Sema4a, Fermt1, Afg1l, Gm18207, Elovl2, 2310033P09Rik, Ap2b1, Carhsp1, Raver2, Rabl3, Crim1, Nutf2-ps1,
Prtn3, Zrsr2, Zxdb, Snupn, Prmt2ip, Tmem53, Hmox1, Rps23-ps1, Crhr1, Or2y7, Rnf115, Gm45140, Myh7b, Gm17838, Slamf7, Calr, Rbl2, Rbpj, Gm9762, Ube2j2, Gm9930, Tomm70a, Zfp451, Sipa1l1, Slc2a6,
Helb, Zfp808, Abcd1, Fstl4, Zkscan5, Mrps23, Ell3, Zfp458, Nup62, Eqtn, C4b, Sbk3, Adissp, Ect2l, Dach1, Gyg1, Rgs16, Gm45062, Adrb1, Ube2m, Nxpe4, Gm14984, Mapkap1, Acot5, Snap91

Gene set: Single-Nucleus Hippocampal App23 Alzheimer GSE141044 1
Study: GSE141044
